Gene set: BRD-A72180425_2-[(chloroacetyl)(4-methoxyphenyl)amino]-N-(2-phenylethyl)-2-thien-2-ylacetamide_HT29_6.0_h_10.0_um
Species: Homo sapiens
Database: Harmonizome dataset LINCS L1000 CMAP Signatures of Differentially Expressed Genes for Small Molecules
Set type: small molecule perturbation
Association: gene-small molecule associations by differential expression of gene following small molecule perturbation
Measurement: gene expression by L1000 assay

Increased expression (152):
TP63, FOSB, ME1, JUN, ATP2B1, KCNK1, HBB, TUFT1, HSPH1, KLF5, EGFR, MAFF, FOSL1, STC1, ZFP36, ATF3, PPIF, THBS4, RELB, HERPUD1, PTX3, TUBB2A, KRT6A, HSPA13, DNAJB9,
KRT5, CBR3, MAP1LC3B, KRT6B, S100A2, 1060P11.3, LAMC2, IFI27, KLF10, RIPK2, NPC1, AKR1C1, IER5, DUSP5, PRNP, SOX9, SOD2, HSPA1A, DDIT4, FOXO3, ATP6V1G1, KLF4, SPAG9, TNFAIP6, RALA,
KRT17, JMJD6, SFN, RIOK3, PLIN2, TNFAIP3, PLAUR, CD55, GADD45A, DDIT3, UAP1, ANXA3, ANKRD12, KLF9, CTSL, AREG, COMP, KRT16, AKR1C2, GCLC, ETS2, JUNB, SLC7A11, CSTA, DNAJB1,
ACSL3, NAMPT, SLC2A1, NR1D2, NEDD4L, PMAIP1, CXCL8, PKP1, IRF1, UBE2B, PTGES, XBP1, SMAD3, MAST4, GPM6B, RPS4Y1, KLF6, LAMA3, SLC3A2, PPP1R15A, PIR, FOS, GADD45B, JUND, PLPP3,
G0S2, BTG3, NFKBIA, KLHL21, GARS1, FOSL2, DNAJB2, THBD, MATN2, APOBEC3B, MBNL2, KLF2, HBEGF, IFRD1, NEAT1, LAMB3, ISG20, KRT14, IGF1R, NR4A1, SELE, DST, HSPA6, GPRC5A, HMOX1,
LYPD3, ADM, CDKN1A, FBN2, TXNRD1, UPP1, NFIL3, DUSP1, MCL1, MIR22HG, DSG3, BAG3, CXCL14, SIK1, MTHFD2, MAPK6, SMOX, COL9A3, SQSTM1, VEGFA, HSPA5, UFM1, PHLDA1, RNMT, TNPO1,
ZC3H12A, NTRK2

Decreased expression (38):
ADH1B, BMP4, CCNA2, CCND2, CCNF, CD200, CITED2, CPE, DBI, DUSP6, GAL, GATA2, GREM1, GUCY1A1, GUCY1B1, H4C3, HMGB3, HOPX, HOXA5, HPGD, KIF20A, MYB, PDZK1IP1, PIK3C2B, PON2,
PSPH, RARRES2, RBPMS, RGS2, RRS1, SALL2, SORL1, SUV39H1, TFPI2, TRIB2, TSPAN12, TUBB, VCAN
